Gene set: BRD-K37687095_AZD-8330_MCF10A_3_h_1.11_um
Species: Homo sapiens
Database: Harmonizome dataset LINCS L1000 CMAP Signatures of Differentially Expressed Genes for Small Molecules
Set type: small molecule perturbation
Association: gene-small molecule associations by differential expression of gene following small molecule perturbation
Measurement: gene expression by L1000 assay

Increased expression (41):
1060P11.3, AKR1C3, ASCL1, BHLHE41, BTG1, CDKN2C, CITED2, CRYAB, DAPK1, DEPTOR, DLK1, DMD, EFHD1, GATA3, GATA6, HMGN3, HPGD, HSPB8, ID2, IFIT1, ITM2A, KAZN, KIF5C, KRT7, MATN2,
MDFIC, MTSS1, NUPR1, PDCD4, PIK3R1, PIR, RGS1, RGS2, SLC1A4, ST3GAL6, TIMP3, TMT1A, TSC22D3, TSPAN7, TSPYL4, VAV3

Decreased expression (70):
ALDH1A3, ANXA1, ANXA3, AREG, ARHGEF2, AZGP1, B4GALT5, BHLHE40, CCN1, COL3A1, COL5A2, COL6A2, DCBLD2, DEFB1, DKK1, DUSP4, DUSP6, EGR1, ELK3, ENC1, EPHA2, EREG, ETV4, ETV5, F3,
FOSL1, GPRC5A, HBEGF, HMGA2, ID1, IER2, IER3, KRT18, KRT23, LAMC2, LDLR, LGALS3BP, LIF, LOXL2, MAFF, MGLL, MMD, MYC, NET1, NT5E, PCSK1, PER2, PHLDA1, PHLDA2, PLAU,
PLAUR, S100A2, SDC4, SMURF2, SOX9, SPP1, SPRED2, SPRY1, SPRY2, SPRY4, SRPX2, STEAP1, STX1A, TM4SF1, TNFRSF12A, TRIB3, TSPAN5, TSPAN8, UAP1, UPP1
